Signatures Neuroblasts Aged Brain GSE157770 1
Homo sapiens, Enrichr library RNAseq Automatic GEO Signatures Human

Study: GSE157770
Set type: genes differentially expressed between conditions of a GEO RNA-seq study

Up-regulated or higher (250):
ACSBG1, ACTL6B, ADAP1, ADCY2, ADGRB1, ADGRB2, AFG3L2P1, AGAP2, AJM1, ALDOC, ANKRD13B, ANKRD40, AP1S1, APBA1, ARHGAP33, ARHGEF2, ARVCF, ASRGL1, ATP6V0E2, ATXN7L3, B4GALT2, BCAN, BCAS1, BCL11B, BEGAIN,
BMERB1, BMP1, BMPR1AP1, BRINP2, BRSK1, C1QTNF4, CA11, CABP1, CABP7, CACNA1I, CACNB3, CACNG7, CADM4, CAMK2B, CAMK2G, CAMK2N1, CAMK2N2, CAMKV, CDC16, CDK16, CDK5R2, CEP170B, CHST2, CMTM5, CNIH2,
CNTFR, COL3A1, COL5A2, CORO1C, CPLX2, CPNE6, CRYL1, CTNNA2, CTNND2, CTXN1, CXCL14, CYP4F11, DBP, DCLK1, DDAH1, DDN, DDX19B, DESI1, DGKZ, DLG4, DLGAP3, DNER, DNM1, ECHS1, EEF1A2,
EFNA3, ELN, ENHO, FAM131B, FBXL16, FBXO21, FBXO31, FGF1, FOXG1, FSTL1, FYN, GDAP1L1, GFAP, GIT1, GLUD1, GNL1, GOLGA7B, GPR37L1, GPRC5B, GRIK5, GRIN1, GTF2IP7, H1-0, HCN2, HES5,
HTRA1, IGFBP3, INSYN1, IQSEC3, ITGB1P1, ITPKA, JPH3, JPH4, KAZN, KCNC1, KCNH3, KCNIP2, KCNMB4, KCNN2, KIAA0513, KLHL23, KLHL29, LHX2, LMTK1, LRRC4B, MAP3K10, MAPK8IP1, MAPT, MATK, MBP,
MMD2, MRC1, MTMR14, MTSS2, NACC2, NCDN, NCS1, NDRG2, NDRG3, NDRG4, NEFL, NEURL1, NGEF, NR1D1, NREP, NRGN, NRSN1, NRXN2, NSMF, NTSR2, OLFM1, OLIG1, OTUD7A, PAK6, PANX2,
PARP6, PC, PCSK1N, PEX5L, PFKM, PGBD4, PHACTR3, PIK3C2B, PIR, PKIA, PKP4, PLCB1, PLEKHB1, PLP2, POU3F1, POU3F3, PPFIA1, PPFIA3, PPP1R9B, PPP2R2C, PRKD1, PRMT8, PRNP, PRR7, PRRT2,
PSAT1P1, PSD, PTPRN, QDPR, RAB11FIP4, RAB22A, RAB6B, RASGEF1A, RASL10B, RBBP9, RBFOX3, RELL2, RGS5, RIMS1, RIMS3, RND2, RNF157, RP11-288C17.1, RTN2, RUNDC3A, RYK, SCDP1, SCRT1, SCRT2, SEPTIN3,
SEPTIN4, SEPTIN5, SERP2, SFXN5, SH3GL3, SHANK1, SHC3, SLC17A7, SLC25A18, SLC25A23, SLC6A20, SLC6A8, SNPH, SP140L, SPARC, SPARCL1, SPTBN2, SRCIN1, ST6GALNAC6, STMN1, STMN3, STX1B, SUSD4, SYN1, SYP,
TAFA5, TEF, TLCD3B, TMCC2, TMEM151B, TMEM178B, TMEM183A, TP53INP2, TPBGL, TRAK2, TRIM9, TRNP1, TSPAN7, TTC9B, TUBB4A, TUBBP8, UBE2QL1, VKORC1L1, VMA21, VSTM2L, WIPI1, WNK2, ZBTB16, ZCCHC24, ZNF365

Down-regulated or lower (250):
ADAMTS1, ADCY7, AKAP13, AMPD3, AP3B1, ARPC3, ATF4, ATG4A, ATP5MG, ATP5MK, B4GALT3, BANP, BLOC1S1, BMAL1, BRIX1, CALR, CCDC25, CCNT1, CD63, CDKN1A, CETN3, CFAP126, CHD1, CHFR, CHKB,
CHORDC1, CIRSR, CISH, CNOT4, COCH, COL9A3, CRAMP1, CTD-2102P23.1, CTD-2313D3.1, CTPS2, CTTNBP2, CWC15, CYB5R4, DCUN1D3, DHRS11, DNAH2, DNAJA1, DNAJA1P3, DNAJA1P5, DNAJB1, DNAJB14, DNAJB1P1, DNAJC19, EFEMP1, EIF1B,
EIF2S1, ENO3, ETFB, FAM117A, FAM222A, FBXO33, FUBP1, GCLM, GFOD1, GTF2H1, H2AC16, H2AC25, HERPUD1, HLA-F, HLA-K, HMGA2, HMGN3, HNRNPA2B1, HNRNPKP1, HOXB13, HSP90AA1, HSP90AA5P, HSP90AA6P, HSP90AB1, HSP90AB3P,
HSP90AB6P, HSP90AB7P, HSPA14, HSPA1A, HSPA1B, HSPA1L, HSPA2, HSPA5, HSPA6, HSPA7, HSPA8, HSPA8P14, HSPH1, ILDR2, INTS6, JADE1, JUND, KBTBD11, KIF3A, KIT, KLF2P3, KLF4, KLF6, KRTCAP2, LCMT2,
LEO1, MAFF, MANF, MAP9, MAT2A, MCL1, MDN1, MORF4L2, MPHOSPH8, MRPL51, MSR1, MT-ND6, MTF1, MTND5P10, MTX2, MYCBPAP, NAA15, NANS, NAV2, NDUFB5P1, NDUFB7, NEDD4L, NFKBIA, NOP58, NPFFR1,
NPIPB5, NPM1P46, NSD3, ODC1, OST4, PABPC1P4, PABPN1, PAFAH1B3, PCDHAC2, PCGF1, PCP4, PDIA6, PHKA2, PIGF, PIK3R3, PKMP1, PLA2G4A, PLK3, PLXNA3, PNRC1, POLB, POLK, POLR2H, POLR3D, PPIG,
PPP2R3C, PPP4R2, PPRC1, PPT1, PRDM10, PRP4K, PRPF4, PSD2, PTGES3, PURA, PUS7, RABGAP1L, RAD51D, RAI2, RBM4, RBM47, RBM8A, RDH10, RDH5, RDX, RFX3, RHOB, RNASEK-C17orf49, ROCK1P1, ROCK2,
RP11-32B5.1, RP11-334L9.1, RP11-425L10.1, RP11-42O15.2, RP11-603K19.1, RP11-759L5.2, RP11-77I22.4, RP5-864K19.6, RPL35, RPL36A-HNRNPH2, RPN1, RSF1, RYBP, SAFB, SCAF8, SEC22B, SEC62, SENP1, SINHCAF, SINHCAFP3, SIRT3, SIX3, SKIDA1, SLBP, SLC25A39,
SLC5A3, SLC71A2, SMC3, SNAP23, SNRPD1, SNRPF, SOX9, SPATA24, SPCS2, SREK1IP1, SRP72P1, SRSF7, STIP1, SYTL4, TBC1D19, TBP, TENT5A, THAP4, THBS1, TMEM106C, TMEM108, TMEM33, TMEM39B, TMEM64, TOP1,
TRMT1L, TSPYL1, TSPYL2, TUFT1, UBA52, UBB, UBBP1, UBBP3, UBE3A, UBL5, UBXN4, UPF2, UQCC5, UTP20, UXT, VEGFA, VPS37A, XBP1, YTHDF2, ZBTB39, ZNF281, ZNF385B, ZNF625-ZNF20, ZNF692, ZNF891
